# LJP007 MCF7 24H-NVP-BGT226-0.37

Organism: Homo sapiens
Source: Enrichr library LINCS L1000 Chem Pert
Set type: genes differentially expressed after treatment with a drug or compound
Resource: https://clue.io/

Up-regulated or higher (154):
ABCC3, ADGRG6, ADM, AGR2, ALDH1A1, AMIGO2, APOD, AREG, ARHGAP12, ASPH, ATF3, ATF4, AZGP1, BAG1, BPTF, BTG1, BTG2, CCN1, CCN2, CCNG2, CCNL1, CD24, CDK19, CEACAM6, CFTR,
CTSK, CTSL, CXCL8, CYP1B1, DARS1, DCN, DDIT3, DDX42, DEPP1, DUSP1, DUSP4, DUSP5, EGR1, EIF3D, ERBB2, ERBB3, FN1, FOS, FOSB, FOXO3, FOXO4, GADD45B, GBP2, GDF15, GOLGA8A,
GOLGA8B, GPATCH8, H2AC6, HES1, HOOK2, IER5, IFI44L, IFI6, IFRD1, IGFBP7, INPP4B, ITGA3, ITGB5, JUNB, KCNN4, KDM3A, KHDRBS1, KLF5, KLF6, KRT23, KYNU, LAMA3, LAMB3, LDLR, LETMD1,
LOC399491, MAFF, MAN2A1, MAP2K5, MGLL, MLPH, MMP7, MMP9, MTA1, MX2, MXI1, MYC, MYO6, MYOF, NBPF10, NBR1, NEU1, NFKBIA, NPIPA1, NPTX2, NT5E, OAS1, OSBPL10, PARP6, PDLIM5,
PERP, PIK3IP1, PILRB, PKD1P1, PLBD1, PLIN2, PLPP2, PNMA2, PPBP, PPL, PPP1R15A, QPCT, RAP1GAP, RBKS, RBM5, RIGI, RIOK3, RND3, RRAGC, SAT1, SCNN1A, SELENOP, SEMA3B, SEMA3C, SETD5,
SIRT1, SMAD3, SNHG32, SNX6, SPATA20, SQSTM1, SRPX, ST6GALNAC2, STX1A, SYNGR3, TBC1D8, TGM2, TIMP3, TNFAIP2, TNS3, TOB1, TRIM33, TSC22D3, TXNIP, UPF3A, USP25, VCL, WIPI1, WNK1, WSB1,
YPEL5, ZFP36, ZNF277, ZNF91

Down-regulated or lower (98):
- ADIRF (adipogenesis regulatory factor)
- AK1 (adenylate kinase 1)
- ALDOC (aldolase, fructose-bisphosphate C)
- ARL4C (ARF like GTPase 4C)
- ASF1A (anti-silencing function 1A histone chaperone)
- ATAD2 (ATPase family AAA domain containing 2)
- ATP13A3 (ATPase 13A3)
- B3GNT1
- CBR1 (carbonyl reductase 1)
- CCNA2 (cyclin A2)
- CCNE2 (cyclin E2)
- CD58 (CD58 molecule)
- CDC42 (cell division cycle 42)
- CDC6 (cell division cycle 6)
- CDCA4 (cell division cycle associated 4)
- CDK1 (cyclin dependent kinase 1)
- CDK2 (cyclin dependent kinase 2)
- CHI3L1 (chitinase 3 like 1)
- CKS1B (CDC28 protein kinase regulatory subunit 1B)
- CLDN8 (claudin 8)
- CXCL14 (C-X-C motif chemokine ligand 14)
- DCK (deoxycytidine kinase)
- DCXR (dicarbonyl and L-xylulose reductase)
- DSCC1 (DNA replication and sister chromatid cohesion 1)
- DTL (denticleless E3 ubiquitin protein ligase adapter)
- DUT (deoxyuridine triphosphatase)
- ENO1 (enolase 1)
- EPHA4 (EPH receptor A4)
- FABP5 (fatty acid binding protein 5)
- FABP7 (fatty acid binding protein 7)
- FEN1 (flap structure-specific endonuclease 1)
- FKBP1A (FKBP prolyl isomerase 1A)
- GGH (gamma-glutamyl hydrolase)
- GINS1 (GINS complex subunit 1)
- GINS2 (GINS complex subunit 2)
- GRWD1 (glutamate rich WD repeat containing 1)
- HEY1 (hes related family bHLH transcription factor with YRPW motif 1)
- HSPD1 (heat shock protein family D (Hsp60) member 1)
- ID3 (inhibitor of DNA binding 3)
- IGFBP2 (insulin like growth factor binding protein 2)
- ITM2A (integral membrane protein 2A)
- LAGE3 (L antigen family member 3)
- LAPTM4B (lysosomal protein transmembrane 4 beta)
- LMNB1 (lamin B1)
- LMO4 (LIM domain only 4)
- MAD2L1 (mitotic arrest deficient 2 like 1)
- MCAM (melanoma cell adhesion molecule)
- MCM10 (minichromosome maintenance 10 replication initiation factor)
- MCM2 (minichromosome maintenance complex component 2)
- MCM3 (minichromosome maintenance complex component 3)
- MCM6 (minichromosome maintenance complex component 6)
- MFAP4 (microfibril associated protein 4)
- MRPL16 (mitochondrial ribosomal protein L16)
- MYBL2 (MYB proto-oncogene like 2)
- MYCN (MYCN proto-oncogene, bHLH transcription factor)
- NDUFAB1 (NADH:ubiquinone oxidoreductase subunit AB1)
- NREP (neuronal regeneration related protein)
- NTRK2 (neurotrophic receptor tyrosine kinase 2)
- NUSAP1 (nucleolar and spindle associated protein 1)
- ODC1 (ornithine decarboxylase 1)
- PBK (PDZ binding kinase)
- PCK1 (phosphoenolpyruvate carboxykinase 1)
- PCLAF (PCNA clamp associated factor)
- PCNA (proliferating cell nuclear antigen)
- PGK1 (phosphoglycerate kinase 1)
- PI3 (peptidase inhibitor 3)
- POLE2 (DNA polymerase epsilon 2, accessory subunit)
- POP4 (POP4 ribonuclease P/MRP subunit)
- PRDX2 (peroxiredoxin 2)
- PSMC3 (proteasome 26S subunit, ATPase 3)
- PXMP2 (peroxisomal membrane protein 2)
- RAD51AP1 (RAD51 associated protein 1)
- RAD51C (RAD51 paralog C)
- RFC3 (replication factor C subunit 3)
- RFC4 (replication factor C subunit 4)
- SACS (sacsin molecular chaperone)
- SDC2 (syndecan 2)
- SERPINA1 (serpin family A member 1)
- SERPINA6 (serpin family A member 6)
- SHC1 (SHC adaptor protein 1)
- SHCBP1 (SHC binding and spindle associated 1)
- SKP2 (S-phase kinase associated protein 2)
- SLN (sarcolipin)
- SMC2 (structural maintenance of chromosomes 2)
- SPC25 (SPC25 component of NDC80 kinetochore complex)
- SPINK5 (serine peptidase inhibitor Kazal type 5)
- STIP1 (stress induced phosphoprotein 1)
- TFDP1 (transcription factor Dp-1)
- TMPO (thymopoietin)
- TMSB15A (thymosin beta 15A)
- TSPAN13 (tetraspanin 13)
- TUBB (tubulin beta class I)
- TYMS (thymidylate synthetase)
- UQCRFS1 (ubiquinol-cytochrome c reductase, Rieske iron-sulfur polypeptide 1)
- VRK1 (VRK serine/threonine kinase 1)
- WDR1 (WD repeat domain 1)
- YWHAE (tyrosine 3-monooxygenase/tryptophan 5-monooxygenase activation protein epsilon)
- ZWINT (ZW10 interacting kinetochore protein)
